Organism: Homo sapiens
Source: Harmonizome dataset Tahoe Therapeutics Tahoe 100M Perturbation Atlas
Set type: drug perturbation
Association: gene-drug perturbation associations by differential expression of gene following drug perturbation
Measurement: gene expression by RNA-seq

Increased expression (100):
COL6A3, ELL2, MYH9, MT2A, TRA2A, GBE1, ZNF292, ANKRD11, MARCHF6, NDRG1, CALR, TRIO, FAM13A, PLOD2, ANLN, OGA, PDE4D, ERRFI1, HOOK2, CALM2, FLNA, WAC, UGCG, HNRNPA1, NUP58,
KMT2E, SERPINE1, BHLHE40, NAMPT, MATR3, LOC112694756, SCD, INSIG2, YWHAQ, TFG, STC1, RAB2A, ARID4B, EFNA5, SDK1, AVL9, FMNL2, PPP1CB, HMGB2, PLAUR, HNRNPH1, THBS1, B2M, HSP90AB1, PGK1,
UBE2D3, RNF24, UBR5, NIPBL, KDM3A, XPO1, ERC2, ARRDC3, PTPN14, GNAI3, MED13L, NFAT5, MAP3K20, KANSL1, SPAG9, TPD52, ARL6IP1, MT1X, SHB, PDE10A, RPL17-C18orf32, STAT1, DDX1, TENT2, LUC7L2,
LAMB1, EEF2, FOXJ3, MTF2, PPFIBP1, RPL8, VMP1, BNIP3, CNOT8, BTAF1, ABI1, PDIA6, CSNK1A1, RERE, DNAJC5, RSF1, P4HA1, CFDP1, NFE2L1, ACBD3, GPRC5A, ITGA2, HNRNPA2B1, SP100, WNK1

Decreased expression (100):
- IGFBP3 (insulin like growth factor binding protein 3)
- HSP90B1 (heat shock protein 90 beta family member 1)
- GAPDH (glyceraldehyde-3-phosphate dehydrogenase)
- HSPA5 (heat shock protein family A (Hsp70) member 5)
- CDH13 (cadherin 13)
- CXCL8 (C-X-C motif chemokine ligand 8)
- ZC3HAV1 (zinc finger CCCH-type containing, antiviral 1)
- COL1A2 (collagen type I alpha 2 chain)
- TIMP3 (TIMP metallopeptidase inhibitor 3)
- POTEF (POTE ankyrin domain family member F)
- PDIA3 (protein disulfide isomerase family A member 3)
- EGFR (epidermal growth factor receptor)
- TMEM158 (transmembrane protein 158)
- TGFBI (transforming growth factor beta induced)
- MAP1B (microtubule associated protein 1B)
- IL6 (interleukin 6)
- FTH1 (ferritin heavy chain 1)
- CDK6 (cyclin dependent kinase 6)
- FN1 (fibronectin 1)
- PHLDA1 (pleckstrin homology like domain family A member 1)
- ANKIB1 (ankyrin repeat and IBR domain containing 1)
- LMAN1 (lectin, mannose binding 1)
- UBC (ubiquitin C)
- TMEM165 (transmembrane protein 165)
- SEMA5A (semaphorin 5A)
- TFPI (tissue factor pathway inhibitor)
- HLA-A (major histocompatibility complex, class I, A)
- CALU (calumenin)
- IARS1 (isoleucyl-tRNA synthetase 1)
- F3 (coagulation factor III, tissue factor)
- TNS3 (tensin 3)
- P4HB (prolyl 4-hydroxylase subunit beta)
- COL1A1 (collagen type I alpha 1 chain)
- HERC4 (HECT and RLD domain containing E3 ubiquitin protein ligase 4)
- DNAH11 (dynein axonemal heavy chain 11)
- SEMA3A (semaphorin 3A)
- PDLIM5 (PDZ and LIM domain 5)
- NAV1 (neuron navigator 1)
- KAZN (kazrin, periplakin interacting protein)
- PDIA4 (protein disulfide isomerase family A member 4)
- KDM5B (lysine demethylase 5B)
- COL6A1 (collagen type VI alpha 1 chain)
- RABGEF1 (RAB guanine nucleotide exchange factor 1)
- ABCA1 (ATP binding cassette subfamily A member 1)
- DYNC1LI2 (dynein cytoplasmic 1 light intermediate chain 2)
- GLIS3 (GLIS family zinc finger 3)
- FNDC3A (fibronectin type III domain containing 3A)
- TPM2 (tropomyosin 2)
- ROBO1 (roundabout guidance receptor 1)
- PTMA (prothymosin alpha)
- CLINT1 (clathrin interactor 1)
- HILPDA (hypoxia inducible lipid droplet associated)
- RPL28 (ribosomal protein L28)
- TTC3 (tetratricopeptide repeat domain 3)
- CADM1 (cell adhesion molecule 1)
- DPYD (dihydropyrimidine dehydrogenase)
- MBD5 (methyl-CpG binding domain protein 5)
- SEC31A (SEC31 homolog A, COPII component)
- BBX (BBX high mobility group box domain containing)
- FTL (ferritin light chain)
- PGM3 (phosphoglucomutase 3)
- TMED9 (transmembrane p24 trafficking protein 9)
- PDXDC1 (pyridoxal dependent decarboxylase domain containing 1)
- GPR173 (G protein-coupled receptor 173)
- ATF4 (activating transcription factor 4)
- NKTR (natural killer cell triggering receptor)
- HLA-C (major histocompatibility complex, class I, C)
- DIAPH3 (diaphanous related formin 3)
- HDAC9 (histone deacetylase 9)
- ECE1 (endothelin converting enzyme 1)
- COL5A2 (collagen type V alpha 2 chain)
- ARF4 (ARF GTPase 4)
- CYB5R3 (cytochrome b5 reductase 3)
- IRF1 (interferon regulatory factor 1)
- BRD4 (bromodomain containing 4)
- TIMP2 (TIMP metallopeptidase inhibitor 2)
- MAP1LC3B (microtubule associated protein 1 light chain 3 beta)
- RUFY2 (RUN and FYVE domain containing 2)
- GSE1 (Gse1 coiled-coil protein)
- SLC6A8 (solute carrier family 6 member 8)
- IQGAP1 (IQ motif containing GTPase activating protein 1)
- SERPINE2 (serpin family E member 2)
- EPB41 (erythrocyte membrane protein band 4.1)
- PFKFB4 (6-phosphofructo-2-kinase/fructose-2,6-biphosphatase 4)
- TPM1 (tropomyosin 1)
- VEGFC (vascular endothelial growth factor C)
- ITGAV (integrin subunit alpha V)
- HIF1A (hypoxia inducible factor 1 subunit alpha)
- ANKHD1 (ankyrin repeat and KH domain containing 1)
- PFN1 (profilin 1)
- NDUFS1 (NADH:ubiquinone oxidoreductase core subunit S1)
- MTDH (metadherin)
- MYADM (myeloid associated differentiation marker)
- FRMD4A (FERM domain containing 4A)
- GRB10 (growth factor receptor bound protein 10)
- LRCH1 (leucine rich repeats and calponin homology domain containing 1)
- NBAS (NBAS subunit of NRZ tethering complex)
- KIF13A (kinesin family member 13A)
- SEPTIN7 (septin 7)
- CDK13 (cyclin dependent kinase 13)

Gene list: Ataluren_SW 1088
Ataluren perturbation in SW 1088 cell line (Tahoe Therapeutics)
